Organism: Homo sapiens
Source: Enrichr library Old CMAP
Set type: genes differentially expressed after treatment with a drug or compound
Resource: http://www.broadinstitute.org/cmap/

Up-regulated or higher (100):
- HLA-DQB1 (major histocompatibility complex, class II, DQ beta 1)
- SLC17A7 (solute carrier family 17 member 7)
- GAP43 (growth associated protein 43)
- AQP3 (aquaporin 3 (Gill blood group))
- CDC42EP4 (CDC42 effector protein 4)
- KLHL28 (kelch like family member 28)
- ZBTB7A (zinc finger and BTB domain containing 7A)
- DMC1 (DNA meiotic recombinase 1)
- MYL6 (myosin light chain 6)
- CCND1 (cyclin D1)
- PPP4R4 (protein phosphatase 4 regulatory subunit 4)
- IGKV1D-13 (immunoglobulin kappa variable 1D-13)
- SNHG14 (small nucleolar RNA host gene 14)
- YIPF4 (Yip1 domain family member 4)
- KIZ (kizuna centrosomal protein)
- CACNG4 (calcium voltage-gated channel auxiliary subunit gamma 4)
- TFE3 (transcription factor binding to IGHM enhancer 3)
- NUDT2 (nudix hydrolase 2)
- H4C11 (H4 clustered histone 11)
- MCAM (melanoma cell adhesion molecule)
- PHTF1 (putative homeodomain transcription factor 1)
- JMJD4 (jumonji domain containing 4)
- ICAM2 (intercellular adhesion molecule 2)
- MACIR (macrophage immunometabolism regulator)
- PAK3 (p21 (RAC1) activated kinase 3)
- FGF9 (fibroblast growth factor 9)
- FAM222B (family with sequence similarity 222 member B)
- ASMTL (acetylserotonin O-methyltransferase like)
- ARHGEF38 (Rho guanine nucleotide exchange factor 38)
- KCNN1 (potassium calcium-activated channel subfamily N member 1)
- CLDN6 (claudin 6)
- MYO15B (myosin XVB)
- SIGLEC15 (sialic acid binding Ig like lectin 15)
- USF2 (upstream transcription factor 2, c-fos interacting)
- ACTA2 (actin alpha 2, smooth muscle)
- IL15 (interleukin 15)
- AMBRA1 (autophagy and beclin 1 regulator 1)
- AGGF1 (angiogenic factor with G-patch and FHA domains 1)
- SLC6A3 (solute carrier family 6 member 3)
- UBE4B (ubiquitination factor E4B)
- PSIP1 (PC4 and SRSF1 interacting protein 1)
- GCDH (glutaryl-CoA dehydrogenase)
- ALDH4A1 (aldehyde dehydrogenase 4 family member A1)
- HRH1 (histamine receptor H1)
- GBA1LP (glucosylceramidase beta 1 like, pseudogene)
- RHOB (ras homolog family member B)
- FLRT1 (fibronectin leucine rich transmembrane protein 1)
- PUS7L (pseudouridine synthase 7 like)
- DIP2C (DIP2 acetate--CoA ligase C (putative))
- TPMT (thiopurine S-methyltransferase)
- LOC171220
- TSFM (Ts translation elongation factor, mitochondrial)
- CBX7 (chromobox 7)
- PRF1 (perforin 1)
- FANCF (FA complementation group F)
- TP53I11 (tumor protein p53 inducible protein 11)
- TSKU (tsukushi, small leucine rich proteoglycan)
- HMGA2 (high mobility group AT-hook 2)
- LPAR3 (lysophosphatidic acid receptor 3)
- RAB11B (RAB11B, member RAS oncogene family)
- METTL13 (methyltransferase 13, eEF1A N-terminus and K55)
- CDK12 (cyclin dependent kinase 12)
- SPON2 (spondin 2)
- PAQR4 (progestin and adipoQ receptor family member 4)
- KRT2 (keratin 2)
- PBX2 (PBX homeobox 2)
- CBY1 (chibby 1, beta catenin antagonist)
- CACNB1 (calcium voltage-gated channel auxiliary subunit beta 1)
- TTC3 (tetratricopeptide repeat domain 3)
- LRP12 (LDL receptor related protein 12)
- WDR13 (WD repeat domain 13)
- QTGAL (queuosine-tRNA galactosyltransferase)
- LDLRAP1 (low density lipoprotein receptor adaptor protein 1)
- CLCN4 (Cl-/H+ antiporter 4)
- ADCYAP1 (adenylate cyclase activating polypeptide 1)
- HRH3 (histamine receptor H3)
- CDC5L (cell division cycle 5 like)
- CLTCL1 (clathrin heavy chain like 1)
- EVX1 (even-skipped homeobox 1)
- OR10H1 (olfactory receptor family 10 subfamily H member 1)
- PLIN2 (perilipin 2)
- HUS1 (HUS1 checkpoint clamp component)
- VPS37B (VPS37B subunit of ESCRT-I)
- MEFV (MEFV innate immunity regulator, pyrin)
- CCS (copper chaperone for superoxide dismutase)
- TOP3A (DNA topoisomerase III alpha)
- SIGLEC7 (sialic acid binding Ig like lectin 7)
- ADAM30 (ADAM metallopeptidase domain 30)
- MKS1 (MKS transition zone complex subunit 1)
- ID4 (inhibitor of DNA binding 4)
- CSNK1D (casein kinase 1 delta)
- DGCR11 (DiGeorge syndrome critical region gene 11)
- TRAV8-3 (T cell receptor alpha variable 8-3)
- RNF17 (ring finger protein 17)
- BPIFA1 (BPI fold containing family A member 1)
- MPZL1 (myelin protein zero like 1)
- OBSL1 (obscurin like cytoskeletal adaptor 1)
- SLF2 (SMC5/6 complex localization factor 2)
- CCDC88C (coiled-coil and HOOK domain protein 88C)
- NSD3 (nuclear receptor binding SET domain protein 3)

Down-regulated or lower (100):
- CHAC1 (ChaC glutathione specific gamma-glutamylcyclotransferase 1)
- RAB1B (RAB1B, member RAS oncogene family)
- THAP4 (THAP domain containing 4)
- TGFBRAP1 (transforming growth factor beta receptor associated protein 1)
- ARGLU1 (arginine and glutamate rich 1)
- IPO13 (importin 13)
- OR1F1 (olfactory receptor family 1 subfamily F member 1)
- RAB4B (RAB4B, member RAS oncogene family)
- LGALS9 (galectin 9)
- NOCT (nocturnin)
- TAF12 (TATA-box binding protein associated factor 12)
- HEATR3 (HEAT repeat containing 3)
- DERL2 (derlin 2)
- AVEN (apoptosis and caspase activation inhibitor)
- GPD1L (glycerol-3-phosphate dehydrogenase 1 like)
- TOE1 (target of EGR1, exonuclease)
- TAF5L (TATA-box binding protein associated factor 5 like)
- PIGN (phosphatidylinositol glycan anchor biosynthesis class N)
- NEK11 (NIMA related kinase 11)
- PAQR3 (progestin and adipoQ receptor family member 3)
- PPT1 (palmitoyl-protein thioesterase 1)
- GPR183 (G protein-coupled receptor 183)
- PPRC1 (PPARG related coactivator 1)
- GPATCH1 (G-patch domain containing 1)
- NUDT1 (nudix hydrolase 1)
- RBM41 (RNA binding motif protein 41)
- GPATCH2 (G-patch domain containing 2)
- BAK1 (BCL2 antagonist/killer 1)
- PRMT3 (protein arginine methyltransferase 3)
- FAM50B (family with sequence similarity 50 member B)
- LRP3 (LDL receptor related protein 3)
- NAPG (NSF attachment protein gamma)
- ZNF350 (zinc finger protein 350)
- ERCC6 (ERCC excision repair 6, chromatin remodeling factor)
- UGGT2 (UDP-glucose glycoprotein glucosyltransferase 2)
- NRGN (neurogranin)
- GUSBP3 (GUSB pseudogene 3)
- C11orf68 (chromosome 11 open reading frame 68)
- SKI (SKI proto-oncogene)
- NXT1 (nuclear transport factor 2 like export factor 1)
- TMEM160 (transmembrane protein 160)
- CLSTN1 (calsyntenin 1)
- FXN (frataxin)
- MGMT (O-6-methylguanine-DNA methyltransferase)
- PNRC1 (proline rich nuclear receptor coactivator 1)
- CRTAP (cartilage associated protein)
- ZCCHC2 (zinc finger CCHC-type containing 2)
- RNF44 (ring finger protein 44)
- TRIM9 (tripartite motif containing 9)
- SLC67A1 (solute carrier family 67 member 1)
- HOOK2 (hook microtubule tethering protein 2)
- KATNBL1 (katanin regulatory subunit B1 like 1)
- PRKCD (protein kinase C delta)
- MYL12B (myosin light chain 12B)
- SLC25A15 (solute carrier family 25 member 15)
- WASHC5 (WASH complex subunit 5)
- TTBK2 (tau tubulin kinase 2)
- XKR8 (XK related 8)
- FHIP2B (FHF complex subunit HOOK interacting protein 2B)
- ATAD2B (ATPase family AAA domain containing 2B)
- ACIN1 (apoptotic chromatin condensation inducer 1)
- ZNF280D (zinc finger protein 280D)
- RBM14 (RNA binding motif protein 14)
- APEX2 (apurinic/apyrimidinic endodeoxyribonuclease 2)
- KPNA4 (karyopherin subunit alpha 4)
- DNAAF2 (dynein axonemal assembly factor 2)
- MUC3A (mucin 3A, cell surface associated)
- NUBP2 (NUBP iron-sulfur cluster assembly factor 2, cytosolic)
- MCAT (malonyl-CoA-acyl carrier protein transacylase)
- PLA2G12A (phospholipase A2 group XIIA)
- GPR18 (G protein-coupled receptor 18)
- RPRD2 (regulation of nuclear pre-mRNA domain containing 2)
- STRA13
- SLC22A14 (solute carrier family 22 member 14)
- FKTN (fukutin)
- RNPEPL1 (arginyl aminopeptidase like 1)
- CLDN15 (claudin 15)
- IMPACT (impact RWD domain protein)
- PLCB3 (phospholipase C beta 3)
- CORO7 (coronin 7)
- TIMM10B (translocase of inner mitochondrial membrane 10B)
- NUDT9 (nudix hydrolase 9)
- PDSS2 (decaprenyl diphosphate synthase subunit 2)
- RNF144A (ring finger protein 144A)
- MEAF6 (MYST/Esa1 associated factor 6)
- XPA (XPA, DNA damage recognition and repair factor)
- DAAM1 (dishevelled associated activator of morphogenesis 1)
- SLC16A10 (solute carrier family 16 member 10)
- RPS6KC1 (ribosomal protein S6 kinase C1)
- RBBP5 (RB binding protein 5, histone lysine methyltransferase complex subunit)
- RGP1 (RGP1 partner of RAB6A GEF complex)
- RIDA (reactive intermediate imine deaminase A)
- TMEM115 (transmembrane protein 115)
- ZBTB48 (zinc finger and BTB domain containing 48)
- ASB13 (ankyrin repeat and SOCS box containing 13)
- MAGOHB (mago homolog B, exon junction complex subunit)
- B3GNT1
- FCHSD2 (FCH and double SH3 domains 2)
- ABCF3 (ATP binding cassette subfamily F member 3)
- EXD2 (exonuclease 3'-5' domain containing 2)

Gene list: clorsulon-1735
